# Polybrominated Diphenyl Ethers Pbdes GSE111203 1

Organism: Homo sapiens
Source: Enrichr library RNAseq Automatic GEO Signatures Human
Set type: genes differentially expressed between conditions of a GEO RNA-seq study

Up-regulated or higher (250):
KIF15, PRKDC, MCM2, PHGDH, TOPBP1, TRIP13, KNTC1, PIMREG, TMPO, CDCA5, CDKN3, EZH2, ARHGAP11A, NCAPH, MAD2L1, CDT1, SDK2, MDC1, MYC, DBF4, PIF1, KIF11, STC2, GPSM2, RAD54L,
PEG10, NCAPG2, CCNE2, GINS4, DNAJC9, FEN1, PDZK1, XRCC2, KNL1, MCM8, KIF14, TYMS, ATAD2, BLM, KIF2C, HELLS, DKK1, CENPH, LMNB2, GINS1, GINS2, LMNB1, STMN1, POLA2, KIF23,
MCM7, PKN3, SKA3, CKS2, ESCO2, TROAP, RMI2, HJURP, MCM3, NEMP1, DDIAS, DDX39A, CEP55, SACS, RAD21, NUP205, CKAP2L, E2F1, PREX1, SYNE2, MIS18BP1, WDR76, NCAPG, ECT2, MCM6,
TIMELESS, CTNNAL1, LBR, TTK, UBE2S, NCAPD3, RRM2, PKMYT1, DHFR, CIP2A, CDCA8, NDC80, TCOF1, FANCI, CHTF18, H2AZ1, SPC24, MASTL, WDHD1, SHCBP1, POLQ, KIF20B, PHF19, IQGAP3, E2F7,
AURKA, TK1, RFWD3, UBE2C, KIF22, CCNB1, BRCA2, DLGAP5, MTHFD1, NUSAP1, MYBL2, SMC4, EXO1, SAPCD2, PLK4, CDK1, DSCC1, CCNF, TPX2, BRIP1, BUB1, COL12A1, ESPL1, RET, TUBB4B,
FANCD2, CENPI, CIT, POLE, HSPH1, HDGF, KNSTRN, KIF20A, DNMT1, HSP90AA1, CENPE, PCNA, CDC45, NRIP1, INCENP, CDK5RAP2, TCF19, RFC4, LIG1, ARHGAP19, ZWINT, PRC1, RIMS4, H1-0, CPAP,
CDCA3, BIRC5, TOP2A, CENPA, KIF18B, SPAG5, TONSL, DSN1, BRCA1, MCM10, FANCA, GTSE1, CENPO, ASF1B, TICRR, DEPDC1, NEK2, CDC20, BUB1B, PTTG1, SGO2, RNASEH2A, NUP107, KIF4A, CDCA2,
MXD3, KPNA2, MKI67, CENPN, NCAPD2, TTF2, RMI1, HMGB2, SHMT1, E2F8, POLA1, CLSPN, TUBB, POLD3, STIL, FAM111B, TUBA1B, SGO1, CENPU, CCNA2, RACGAP1, PRR11, ORC1, ASPM, FOXM1,
NEURL1B, NDC1, PRIM1, RFC5, NPY1R, DDX11, ZGRF1, EMC3-AS1, PLK1, CBX5, TACC3, DEPDC1B, NUF2, CHAF1A, ANLN, MELK, HMMR, RECQL4, SMC2, SACK1D, GEN1, SPDL1, REEP4, POLD1, UBE2T,
NSD2, SLC7A5, KIFC1, ZWILCH, DIAPH3, CKS1B, CEP78, PSRC1, GJA1, RRM1, WDR62, AURKB, ERCC6L, CDK2, H1-10, CXCL12, CKAP5, CEP152, GAS2L3, NASP, CENPF, ARL6IP1, MCM4, CCNB2, TUBA1C

Down-regulated or lower (250):
S100A10, GOLGB1, ELAPOR1, TSC22D3, SEMA4C, FUT8, JUP, SALL4, BTG2, ALCAM, TULP4, SOX4, ERBB4, LIN7A, KDM6B, FAM107B, PNRC1, GPRIN3, BMF, PPP1R3C, KDM4A, YPEL5, NAV3, FAM161B, LDLRAD4,
MMP16, COL4A5, BAK1, RAB11A, ZMAT1, TRERF1, DMXL1, DCLK1, ERBB3, TPM4, TP53INP1, ID2, H2AC6, CALCOCO1, ZBTB4, IRF6, CD9, CDC50A, BMPR2, NRBP1, ATP10D, PRSS8, ERV3-1, DYRK1B, PJA2,
MVP, MKNK2, ARHGAP8, MAP1B, ABCC5, PLEKHF2, NEBL, DACH1, SMIM14, DCAF4, PLEC, RNF145, PTPRK, AXIN2, PRKG1, NFAT5, TMTC2, MME, NPAS3, TM9SF2, ERBB2, STAT3, TNRC18, LRBA, PMP22,
IGFBP5, PAQR5, ACSL3, KMT5B, ZKSCAN1, AHRR, GPRC5A, NBR1, SRGAP1, DDIT4, ZBTB37, NBEA, ARSD, ABCG1, YPEL2, ITM2B, RAB3D, IL1R1, ALDH3B2, DIP2C, CREBRF, PINK1, MID1IP1, APC, ATOSA,
PCSK6, ATP8A1, CRABP2, PRPH, H4C15, EEIG2, NDRG1, KDM5B, MYO1B, CDK17, IFI6, H2BC5, TANC2, L1CAM, HELZ2, SDC4, CCPG1, TBC1D9, H3C15, PIK3R3, PBX1, GRN, LTBP3, ESR1, RBL2,
NVL, CCNG2, ZNF217, SYT12, LXN, S100A6, PLEKHB1, RAB5B, KIAA0319L, LGALS1, TMC4, RXRA, APBB2, TIMP3, GPER1, SLC43A2, GRAMD1A, PCSK2, PLXDC2, SESN3, MYO6, FBP1, AHNAK, H2BC8, TRPS1,
TMEM181, SH3BGRL, PSD3, POLI, EPB41L5, TMEM150C, RFX5, HEBP1, MCCC2, H3C14, KAT6B, ATP9A, ACAD11, PMEPA1, MATN2, NCOA3, MB, MYLIP, ACACA, CLSTN2, H2BC21, INSR, CDH1, STON1, HSH2D,
SMAD3, SELENOP, SYTL2, GATA3, FAM171B, FXYD3, SELENBP1, STC1, PATJ, ITPRIPL2, GPR160, SGMS1, BMP7, CD24, MXD4, LDOC1, NELL2, SLC25A29, PPHLN1, SECISBP2, FAT1, H2BC18, H3C10, RETREG1, IGSF3,
SCD, UBE2H, CLU, DTX3L, CCDC159, SPATA13, VPS13B, MID2, NEDD4L, ITGB6, RGS6, SERPINE2, TXNIP, KAT2B, SHROOM3, CDK6, NCOA2, TGFB3, ADIPOR2, LPCAT1, EFEMP1, FOXO3, BMERB1, PDE1A, QSOX1,
NPNT, CMYA5, IQSEC2, UNC5C, SLC23A2, H4C8, CDKN1A, CORO2A, INPP5J, SYT1, CHD6, ZG16B, WNT2B, ATP8B2, ARFGEF3, CKB, REEP5, SIDT1, CDYL2, LAMB2, RHOC, CHRD, N4BP3, HBP1, RIGI

Study: GSE111203
